Organism: Homo sapiens
Source: Enrichr library HDSigDB Human 2021
Set type: gene signatures collected for Huntington's disease research
Resource: https://www.hdinhd.org/

Genes (463):
IGSF21 MTRR KCNIP2 NEXMIF LGALS3BP PTPN5 LRRC10B CAMK2D KIF17 ETF1 AP1S1 DGAT2L6 ADGRL2 ACTN2 RASL11B SRSF3 XAF1 IVNS1ABP TPM1 GTPBP8 LRRK2 RHOBTB2 DDIT4L LINGO3 OPRK1
GAREM1 ZSWIM6 ZNF665 TCERG1 CCNC KRT9 SUPT20H DAGLA PLK5 MIR186 RGS9 ARHGAP33 SAT2 GGACT TESC RNPEP ATAD2B HRH3 EOLA1 TAF2 PLXND1 MIR29C SOS1 PCDH19 ZCCHC8
MSMO1 PPP1R16B INF2 MIR376A1 IL33 KRTAP10-2 CFAP69 ERLEC1 OBSCN FOXO1 RGS14 CHI3L1 GP1BB B3GNT2 CAMK2N1 BEX2 HPCA RASL10A MYL4 CA12 ETFBKMT PTPRVP LSM6 DRD1 BCL6
KRTAP10-6 PPP6C SPCS3 PDZD2 RPS6KA5 PCDH20 ARL5A CUL4B RIN1 LRRN3 CAMKK2 MYBL1 IRF9 SLC16A6 FA2H MAPDA VBP1 EDC4 BET1 CYP2J2 UQCC1 CD200 DLGAP3 LRRC9 GPD1
CIRBP CACNG4 NPAS2 RASD2 POU3F2 SCN2A GLRA3 ARHGAP42 STRN CYP4X1 EOLA2 HBEGF KRTAP10-10 PMEPA1 SYNDIG1L PSAT1 AHI1 RGS4 ZNF333 RTP4 ZNF347 LZTS3 RASGRP2 ACE RGS11
GPR12 SSX5 DLD SEMA7A TRAV19 ACY3 SMC2 HDAC1 ZNF160 BRIX1 PHEX MGAT4C HSPA8 IGFBP6 SLC8A2 SLC9A5 GPRIN3 CAMKV NSUN7 SEPTIN5 POLR2A WSB1 HTR1D MIR411 ARG2
SSX8P SCN9A SLITRK6 GPR149 USP18 COCH ADAMTS6 PRADC1 IRGM EPYC GIT1 HTR2C SPATA2L XRCC5 ZNF317 ARPC5 SSX7 DIS3 SH2D5 ZFYVE28 SH3RF2 ABI3BP SLC35G2 PPP1R1A FKBP14
DCX CLSPN CHUK TRAV14DV4 SHANK3 LPCAT4 OASL2P PENK INTS8 SUMO1 GPRASP2 HTR1B PRIM1 INSYN2B KRTAP10-9 CACNA2D3 TMC3 KRTAP10-12 RBM11 GPR52 SSH2 EMB KCNH4 KRTAP10-5 MAPK4
MIR543 MIR380 RXRG VIM HOMER1 EGR2 RGS19 CCM2 RIF1 IFIT1 MIR1291 CACNB3 INHBA CDH18 TSEN15 PIGP MIRLET7C PPP1R1B STARD10 CPNE9 RASGEF1C PDE4D PTEN SSX4B GSG1L
GPX6 KCNH3 ITPKA PMP22 GALNT17 KRTAP10-1 ATF6 THEM6 ZNF483 ADRA2B GPR6 GPR139 TAF4B NAP1L2 ZNF880 GNPNAT1 CA11 PITPNM3 AKAP9 MGAT5B ITGA9 HMGN5 SMOC1 PRIMA1 LMO2
TAF1D CD72 CAPRIN2 KCTD17 B2M OPRD1 TEDDM1 AHSA2P EIF4A2 DNAJC13 CRIP2 CCR6 CKS2 INPP5J HIPK4 CSMD3 DIO2 LTN1 CAMK4 SYNGAP1 RAB2B TAGAP MIR491 TBC1D8 CHRM4
PSD RNF213 STAT1 GUF1 IQGAP2 ANP32E LDLRAD4 KLK6 KRTAP10-4 GABRG1 CHIC2 VWA5A ROCK1 EGR3 GLRA2 ANXA5 ELAPOR1 RPL5 STK3 SSX6P ACVR1C MGST1 DRC11 RNF112 LYNX1
SLC35A3 LYPLA1 CNTN6 TRAIP INSYN1 NGEF SSX2B ST8SIA3 ADRA2C ECE2 LSAMP ABCA8 ARID5B PRKAR2A FBXO28 TCEAL9 CTXN1 ITGA5 GSTO1 GPR83 NRN1L FCHO1 IFNGR2 ST8SIA2 PHC3
AADAC ABCA1 CNTNAP3 RPL22L1 SSX9P CSPP1 PTPN7 MYO3B KRTAP10-8 RBP4 PCDHB4 PPP4R4 MIR384 DRD2 GSTZ1 NDST4 AP5M1 INSIG1 GREB1L IFIT3 CEP192 TRA2B TRPC6 NEFM DUSP14
BEX1 KLHDC2 SSX2 CNR1 USP41P CCKBR PHYH CHRM3 ARPP19 IFIT1B KCNS2 SLF1 RAMP3 ZNF429 KCNK2 ZNF780A TRA2A GASK1B RRAGB PHF6 GNG3 MIR483 SSX4 CABP1 KCNAB1
GRM4 CNTNAP3C PDE10A ADAMTS3 PLXDC1 LY96 CHD7 SCN4B ARMCX5-GPRASP2 ACVRL1 PDE1B ADORA2A DHCR24 IL13RA1 DHRS3 DDN ZMAT1 ACE3P ITPR1 LYNX1-SLURP2 SPEF2 HRAS CNTNAP3B DIMT1 SECTM1
ZNF136 ARHGAP10 ZNF670 POLR1F SSX3 SYCP3 CDH19 SOX11 TCEAL1 GABRD CD4 HTR2A EYA1 TMEM121B EID1 RASGEF1B MAS1 SERPINB1 KCNJ4 REM2 CPLX2 NETO2 NPTX2 GLRX3 SFMBT2
TMOD1 SSX1 TET2 GPR26 RBM3 WASHC4 HSPA13 AGFG2 THAP2 ZFAS1 UBLCP1 PDP1 ANO3 PAXBP1 FBXL16 SEC14L1 PSME2 GRM1 GAS5 KRTAP10-11 RYR1 IGSF10 PITPNM2 ATP2B1 IGFBP4
PARP12 UNC13C AGO4 DZIP1 ZNF322 ADCY5 TSPAN6 CETN2 KRTAP10-3 JCAD PGAP1 SYT12 TXNIP

Gene list: Expression In Striatum Of P62 KO; R6/2 HD Mice Vs P62 KO Mice GSE62210
Study: GSE62210
